Organism: Homo sapiens
Source: Enrichr library LINCS L1000 Chem Pert Consensus Sigs
Set type: genes differentially expressed after treatment with a drug or compound
Resource: https://maayanlab.cloud/sigcom-lincs/#/Download

Up-regulated or higher (247):
BHLHE41, TSPAN14, LAMP2, NVL, CDH6, SLC5A6, NCK2, HLF, KIF20A, TACSTD2, TRAPPC2L, TRO, CTSZ, CDK6, TFRC, MRPS7, MAP4K4, PIR, IFRD2, RHEB, CHMP6, COL7A1, ATP6V0E2, DPP4, ACSL5,
SHB, NELL2, CYP2C9, PLXNA1, TFPT, OXA1L, CDH2, CYFIP2, CSK, RPL39L, SLC27A5, DIAPH2, RASGRF1, CD9, CAPN6, CTSH, PRSS3, PLA1A, ARG1, GNPTAB, SERPINC1, SLC25A14, GOLGA8A, CCNB2, STAP2,
PDE2A, TCEAL2, COX7B, MST1, LY6H, LYPD1, SHMT2, RAB38, ARAP3, UQCRH, ARMCX2, FASN, MTUS1, HSD11B1, CDCP1, DUSP2, TSC22D1, SLC43A3, ADIRF, TARP, NTRK2, AK1, CD83, PYCARD, SLC16A6,
OPHN1, CDK5RAP3, TP63, HLA-DQB1, HOXB6, PLOD1, HCFC1R1, HADHB, GSTM3, SERPINA1, CPNE1, LAMP5, WNT5A, MAGED2, FCER2, NPDC1, PSMB8, PFKL, CFB, CD200, CYP46A1, LPCAT1, PLPP2, LAMA3, DFFB,
KCNJ2, PLEKHM1, CST7, SCAND1, KANK1, DDX42, RNF19A, STC1, NMU, HOXB7, PROM1, AGRN, ANKRD10, CD69, HSD17B11, SYNGR2, MALL, HPR, ANO1, CH25H, MAD1L1, CAMK2N1, ZDHHC6, CNIH4, RAMP1,
CCNL1, LOX, RGS10, CCT3, REC8, SPATS2L, SGCE, TCIM, RGS4, JPT1, PON3, AOPEP, CDK14, CDKN1B, FN1, ZC2HC1A, SLC38A7, ASPSCR1, PON2, HINT1, MAOB, CETN2, MGLL, STEAP3, DCXR,
CORO1C, NEK3, SYBU, ANXA3, FGF13, CNPY2, APOC2, ADRB2, P4HB, PSMB3, TOB1, GPI, AMDHD2, SCUBE2, HK1, ZNF721, RPL36, PILRB, PPP2R2B, ZNF593, TBXA2R, GABBR1, CLEC2B, GALNT3, VAMP8,
PHACTR1, IRS1, CSTB, TGFB3, DNM1L, ABCC5, DDIT3, ARL4A, HLA-DQA1, KCNAB2, SIGMAR1, PLEKHA5, NHERF1, TGM2, MET, CX3CL1, CLDN15, ATP5MC2, GSDMB, KPNA2, ETNPPL, P4HTM, NAE1, SOX2, COL4A5,
COL4A2, HSPA8, PLS3, ARID4B, SNRK, HNMT, KDM3A, RPL10, PPL, GPR143, MTTP, CHST1, KCNN4, PTPRE, GPX1, SLPI, PLK2, NDP, SPON1, FIS1, CD99, PTN, HSD17B4, CASK, LSM5,
HSPA5, MCTS1, AP1S2, ABCB4, SCG5, SLC16A1, DNM1, CNIH3, SPATA20, GPM6B, ABCC3, HLA-DPB1, PFKP, CYBA, CCNB1, IL2RG, MECOM, SRPK1, CKS2, CRISP3, ALDH7A1, MATN2

Down-regulated or lower (249):
IFI6, CFD, NGRN, RAPGEF2, AQP3, C1S, CCN1, NEK7, CFAP298, PCOLCE, TLE2, NID1, OSBPL1A, ATF3, SQLE, PDGFRA, GBP1, FOLR1, SECTM1, MAFB, STATH, TRIM44, KDM5D, KRT23, ING2,
TGFBR3, ACAA2, SELENOP, CD163, CCL21, TIMP1, FGFR2, PLSCR1, NLRP2, STAP1, TSPAN13, GLB1L2, SLBP, TAX1BP3, CYP26B1, PLSCR3, RBPJ, GRIA2, ELK3, CD300A, TBC1D9, CKM, TIMP3, QDPR, FCGR2A,
MXRA7, BIRC2, SERPINA5, FANCI, RCAN1, MX1, SLC35A3, SERPINA3, AREG, SLC26A2, CIAO3, CRK, IL33R, LAMTOR3, ARHGEF6, CSF2RB, GRB10, CNN3, ATP6V1D, ARHGEF40, DMAC2L, U2AF1, PANK3, RBM8A, RTN3,
PTGDS, LAPTM4B, ITGA4, CCP110, PRNP, BTG2, XYLT1, SLC27A2, ATP8B4, POLD4, CYP11B1, LAP3, TYMS, TSPAN7, RNF144A, EFHD1, NCF4, CPB1, DHRS9, GALC, TCEAL9, WBP1L, MSMO1, TMEM230, CNOT4,
FNDC3B, TAGLN, VPREB3, LEF1, COLEC12, EIF1AY, PHACTR2, NEBL, FGFR3, HS2ST1, AKR1B10, CD4, DDX3Y, ZBED2, CTBS, LDHB, CBS, NPR3, NPTX1, CYP27B1, FXYD2, MX2, EIF4E2, FBXL5, KLF11,
QPCT, CASP7, PAPSS1, ZNF281, TBP, FABP7, PRKD3, CDC20, KIAA0232, MGP, TARBP1, AKR7A2, SSR3, KCNJ16, NFATC4, CD14, TRMT13, GADD45B, CAAP1, TRAPPC3, EPHB2, GNAS, KIF3B, IFNAR1, MCFD2,
FUCA1, ITGAV, ANPEP, DCN, PRKAR2B, PTGER3, SOHLH2, YES1, DYNLT3, TIAM1, SGPP1, DNAJC6, CKB, PGRMC2, NFKBIB, HDDC2, LRRFIP1, ATP10B, CPM, IGFBP5, HSPB8, NXN, LIMCH1, NUPR1, IGFBP2,
FOXN3, HNRNPL, CD38, GTPBP8, TSPAN4, TBC1D9B, RBBP8, MMP10, TIMM22, MAGEA4, HMGCS1, COTL1, PCOLCE2, NDRG2, HSPA13, MUC5B, ADI1, MAP7, EBP, RDH11, SH3BGRL, CLIC1, ACTA2, NOVA1, TCL1A,
TMEM158, NR0B1, FKBP11, RPS4Y1, ANGPT1, TXNIP, FERMT2, JAG1, DUSP6, SOX10, TMBIM1, HLTF, MYBL1, NR1H2, KLK10, ITIH5, COQ8A, SNAP25, TSPAN12, GAS1, CLIC5, ALOX5, KIF13B, PCDH9, KYNU,
ELP1, VEGFA, EHBP1, CRYAB, PLA2G2A, PGAM1, EPB41L1, RND3, STUB1, EPN2, RETREG1, EPB41L3, CDC45, TNNT1, E2F2, COBL, TF, ZFP36L2, NRCAM, KLF2, PCNA, CRABP1, GRB14, CCDC69

Set: Amorolfine
